Set: LY-294002-4463
Species: Homo sapiens
Database: Harmonizome dataset CMAP Signatures of Differentially Expressed Genes for Small Molecules
Set type: small molecule perturbation
Association: gene-small molecule associations by differential expression of gene following small molecule perturbation
Measurement: gene expression by microarray

Increased expression (99):
ABCA1 ABCC2 ABI2 AGXT AHSP AKAP13 AKAP9 ANKRA2 APAF1 APOE ARL14 ARSD ATP6V0A2 BCL6 BTBD8 CA5B CCNG2 CEP135 CLBA1 CNKSR2 COL14A1 CRYAB DDR1-DT DGKE DOK1
DSC2 EDRF1 ETV1 EYA3 FBXL2 GAB1 GFER GRB7 GRM2 GSTM5 GUSBP3 H1-3 H1-6 H2AC25 H2BC4 H2BC8 HBP1 HNRNPD IL6ST IRS2 ITGA2 KERA KLHL24 LAMA2 LRCH1
LRRC37A3 LRRFIP1 MAK MAP2 MAP2K5 MAPK8 MED25 MEGF6 MMP16 MT1H MT1HL1 N4BP1 NEAT1 NUMA1 OGA OR1G1 PCNX1 PDE4B PIM1 PLSCR4 PRKY PRMT2 PSORS1C1 RAB3GAP2 RAD51
RALGPS2 RCE1 RET RNFT1 RPS11 SEC14L5 SERPINI1 SF1 SLC4A7 SPSB3 STON1 TEAD1 TESK2 TFPI TGIF1 TLN2 TMEFF1 TNFRSF11B TTC12 USP53 WSB1 YPEL1 ZBTB20 ZBTB7A

Decreased expression (95):
- BDH1 (3-hydroxybutyrate dehydrogenase 1)
- BEX1 (brain expressed X-linked 1)
- C3 (complement C3)
- CAPN15 (calpain 15)
- CCDC86 (coiled-coil domain containing 86)
- CDH7 (cadherin 7)
- CHST10 (carbohydrate sulfotransferase 10)
- CHST11 (carbohydrate sulfotransferase 11)
- CLN6 (CLN6 transmembrane ER protein)
- COA7 (cytochrome c oxidase assembly factor 7)
- COL9A3 (collagen type IX alpha 3 chain)
- CPEB1 (cytoplasmic polyadenylation element binding protein 1)
- CWF19L1 (CWF19 like cell cycle control factor 1)
- CXCL1 (C-X-C motif chemokine ligand 1)
- DBNDD1 (dysbindin domain containing 1)
- DDIT4 (DNA damage inducible transcript 4)
- DDX31 (DEAD-box helicase 31)
- DEAF1 (DEAF1 transcription factor)
- DNAH7 (dynein axonemal heavy chain 7)
- EFNA3 (ephrin A3)
- EPN3 (epsin 3)
- FBXO31 (F-box protein 31)
- FCHO1 (FCH and mu domain containing endocytic adaptor 1)
- FGFBP1 (fibroblast growth factor binding protein 1)
- FZD8 (frizzled class receptor 8)
- GLS2 (glutaminase 2)
- HAS2 (hyaluronan synthase 2)
- HOXC13 (homeobox C13)
- HSPB8 (heat shock protein family B (small) member 8)
- IFI44L (interferon induced protein 44 like)
- IL12A (interleukin 12A)
- IL17RB (interleukin 17 receptor B)
- INO80D (INO80 complex subunit D)
- KCNS1 (potassium voltage-gated channel modifier subfamily S member 1)
- KCTD14 (potassium channel tetramerization domain containing 14)
- KLHL3 (kelch like family member 3)
- LIPG (lipase G, endothelial type)
- LRRC61 (leucine rich repeat containing 61)
- MACROH2A2 (macroH2A.2 histone)
- MDFI (MyoD family inhibitor)
- METTL1 (methyltransferase 1, tRNA methylguanosine)
- MPP3 (MAGUK p55 scaffold protein 3)
- MRPL46 (mitochondrial ribosomal protein L46)
- MTA2 (metastasis associated 1 family member 2)
- NDP (norrin cystine knot growth factor NDP)
- NOP2 (NOP2 nucleolar protein)
- NPR3 (natriuretic peptide receptor 3)
- NR2F6 (nuclear receptor subfamily 2 group F member 6)
- NTSR1 (neurotensin receptor 1)
- OR7E47P (olfactory receptor family 7 subfamily E member 47 pseudogene)
- OTUB2 (OTU deubiquitinase, ubiquitin aldehyde binding 2)
- OXTR (oxytocin receptor)
- P2RX5 (purinergic receptor P2X 5)
- P2RY2 (purinergic receptor P2Y2)
- P2RY6 (pyrimidinergic receptor P2Y6)
- PCOLCE (procollagen C-endopeptidase enhancer)
- PES1 (pescadillo ribosomal biogenesis factor 1)
- PLEKHO1 (pleckstrin homology domain containing O1)
- POLM (DNA polymerase mu)
- POP7 (POP7 ribonuclease P/MRP subunit)
- PPAN (peter pan homolog)
- PPRC1 (PPARG related coactivator 1)
- PUS1 (pseudouridine synthase 1)
- RABEPK (Rab9 effector protein with kelch motifs)
- RRP9 (ribosomal RNA processing 9, U3 small nucleolar RNA binding protein)
- RRS1 (regulator of ribosome synthesis 1)
- RUNX1-IT1 (RUNX1 intronic transcript 1)
- SCGB2A2 (secretoglobin family 2A member 2)
- SDC3 (syndecan 3)
- SH2D2A (SH2 domain containing 2A)
- SLC1A5 (solute carrier family 1 member 5)
- SLC39A7 (solute carrier family 39 member 7)
- SLC3A1 (solute carrier family 3 member 1)
- SLC68A1 (solute carrier family 68 member 1)
- SLITRK5 (SLIT and NTRK like family member 5)
- SPHK1 (sphingosine kinase 1)
- SPTBN2 (spectrin beta, non-erythrocytic 2)
- SULT2B1 (sulfotransferase family 2B member 1)
- TEAD4 (TEA domain transcription factor 4)
- THRAP3 (thyroid hormone receptor associated protein 3)
- TLCD3A (TLC domain containing 3A)
- TNFSF9 (TNF superfamily member 9)
- TRMT2A (tRNA methyltransferase 2A)
- TRMU (tRNA mitochondrial 2-thiouridylase)
- TUBA3D (tubulin alpha 3d)
- UAP1L1 (UDP-N-acetylglucosamine pyrophosphorylase 1 like 1)
- UGT8 (UDP glycosyltransferase 8)
- USB1 (U6 snRNA biogenesis phosphodiesterase 1)
- WDR46 (WD repeat domain 46)
- WDR74 (WD repeat domain 74)
- XRCC3 (X-ray repair cross complementing 3)
- ZHX2 (zinc fingers and homeoboxes 2)
- ZNF239 (zinc finger protein 239)
- ZNF41 (zinc finger protein 41)
- ZNF787 (zinc finger protein 787)
